GSE239541_0_v_7_bmal1_mouse
Mus musculus (genes given as human orthologs), Harmonizome dataset RummaGEO Gene Perturbation Signatures

opcs bmal1 wt zt12 rep forebrain time oligodendrocyte precursor cells ng2 cre bmal1fl/fl devleopmental stage p6 p7 vs opcs bmal1 ko zt18 rep forebrain time oligodendrocyte precursor cells ng2 cre+ bmal1fl/fl devleopmental stage p6 p7 (RummaGEO, )

Study: GSE239541
Link: https://rummageo.com/term-search?q=GSE239541
Set type: gene perturbation
Association: gene-gene perturbation associations by differential expression of genes across RNA-seq samples from NCBI GEO
Measurement: gene expression by RNA-seq

Increased expression (11):
- ALDOA (aldolase, fructose-bisphosphate A)
- BHLHA9 (basic helix-loop-helix family member a9)
- CAMK2N1 (calcium/calmodulin dependent protein kinase II inhibitor 1)
- IMP3 (IMP U3 small nucleolar ribonucleoprotein 3)
- ISCU (iron-sulfur cluster assembly enzyme)
- LRRC3 (leucine rich repeat containing 3)
- PFDN5 (prefoldin subunit 5)
- RPL24 (ribosomal protein L24)
- RPS27A (ribosomal protein S27a)
- SNX33 (sorting nexin 33)
- YWHAH (tyrosine 3-monooxygenase/tryptophan 5-monooxygenase activation protein eta)
